# Pde10a KO mouse GSE40377 sample 318

Organism: Mus musculus
Source: Enrichr library Gene Perturbations from GEO
Set type: genes differentially expressed after knockdown, knockout, mutation or overexpression of the named gene
Resource: http://www.ncbi.nlm.nih.gov/geo/

Up-regulated or higher (280):
0710001D07Rik, 1200015M12Rik, 1200016E24RIK, 130004C03, 1500035N22Rik, 2310076G05Rik, 3930401B19Rik, 4930579F01Rik, 4932412D23Rik, 5330430B06Rik, 5730409N24Rik, 9030425L15Rik, 9430047L24Rik, A930030B08Rik, Loricrin, Abcg2, Acsl4, Adam6b, Agpat1, Agtr1a, Aif1, Alk, Amhr2, Aplnr, Apold1,
Arel1, Arg2, Asb12, Atl2, Atp10d, Atp7a, Avpi1, B3galt2, B930068K11Rik, Bex4, Bmp2, Brinp2, Brwd3, C030007I01Rik, C030013G03Rik, C130090I23Rik, C80893, Cadps2, Cartpt, Ccn2, Ccr6, Cdh6, Cdr1os, Chgb, Chmp1b,
Cldn2, Clvs1, Cntn3, Coch, Col11a1, Copg2os2, Coq10b, Coro1a, Cplx3, Cpne2, Creb3l1, Crem, Crygb, Ctla2a, Ctla2b, D5Ertd159e, Dctn3, Dgat2, Dhx40, Dlk1, Doc2b, Dusp1, Dusp14, Dusp6, E430024C06RIK,
Ece1, Ecrg4, Egr1, Egr4, Elovl4, Epha10, Epha6, Erich6, Etv5, F5, Fam163a, Fam43a, Fap, Fli1, Flna, Flywch2, Fndc1, Folr1, Fosl2, Fpr2, Frem1, Frem2, Gabra5, Gad2, Gap43,
Gdnf, Glo1, Gls2, Gm19439, GM19586, Gm7334, Gm7536, Gnb4, Gng4, Gpr101, Gpr149, H1f2, H2ac18, H2ac25, H2bc13, H2bc22, H2bc27, H2bc4, H3c14, H3c15, H3c2, H3c4, H4c2, H4c3, H4c8,
Higd1b, Hrh3, Hspa1b, Htr2c, Ier3, Irak3, Itm2a, Kcne2, Kcnj13, Klf14, Klf5, Klhl1, Klhl14, Klhl8, Klk6, Lancl3, Lcn2, Lgi2, Lman1l, LOC100135765, LOC100504128, Lrrc24, Ltc4s, Lypd6b, Marchf11,
Mcub, Me2, Mest, Mettl24, Midn, Morc2b, Moxd1, Mup5, Mxd3, Myo3b, Neto1, Nid2, Nnat, Arc, Nptx1, Nr2f2, Nr4a1, Nr4a2, Nrip3, Nrn1, Nrn1l, Nrtn, Nts, Nus1, Pacrg,
Paqr9, Pbx3, Pde1c, Pde4d, Pde7b, Pdia5, Pdxk, Pdyn, Peli1, Per1, Perp, Pglyrp1, Plekhf1, Plg, Plpp6, Plppr5, Pon3, Ppp1r2, Ppp2r5b, Prkch, Prlr, Prss41, Ptges3l, Ptpn5, Ptprn,
Rab3c, Rabggta, Ramp2, Rasl10b, Rbm24, Reln, Reps2, Rgs10, Rgs14, Rgs5, Ripor2, Rnd3, Rnf150, Rprm, Rps6kl1, S100a8, S100a9, Scg2, Sema3e, Shcbp1l, Shisa2, Sik2, Slc17a7, Slc2a13, Slc31a1,
Slc3a1, Slc3a2, Slc4a2, Slc4a5, Slc7a8, Smpdl3b, Snx31, Sostdc1, Sox18, Spata2l, Spink8, Spred3, Sprn, Spx, Srp54b, Sstr2, Stbd1, Synpr, Syt10, Syt5, Tbc1d16, Tbc1d9, Tbr1, Tcaf1, Tekt2,
Tes, Tgfb2, Th, Thbs3, Thpo, Tie1, Tle4, Tll1, Tmem163, Tmem181b-ps, Tmem41a, Tpbg, Trhde, Trim17, Tunar, Usp29, Vat1l, Vmp1, Vwf, Vxn, Wdr90, Wfdc2, Zdbf2, Zdhhc14, Zfhx2,
Zfp146, Zfp354b, Zfp760, Zfp983, Zp1

Down-regulated or lower (320):
Hypk, Rerg, B430203I24Rik, AW987390, C230014O12Rik, Lix1, Gm17750, Ctxn2, Rph3a, Nherf4, Arhgap6, Dlx1, Tshz2, Recql4, Thbs4, Zfp40, Ca7, Gjb2, 2900012M01Rik, Zbtb8a, 6430597G12RIK, D10Ertd761e, Fibcd1, Rgs9, Rab26,
Efemp1, Serping1, Vstm2l, Hmgn2-ps1, Mir100hg, Slc47a1, Rasgrf2, BC068157, C030005K15Rik, Klhl40, A130004G11Rik, Tulp4, Spp1, Wnt8b, Pink1, 5730411F24Rik, Upb1, Dmkn, Fezf2, Kcns2, Fst, Ces4a, D830016K09Rik, GM7111, Neu2,
Slc26a10, Arhgef39, 6720427H10Rik, Syt17, Onecut2, Cit, 2810459M11Rik, C77609, Enkur, Tafa1, Krt77, Kcnk16, L1td1, Dync1li1, Fam216b, Cfap144, Prkg2, Sbsn, Itih2, Cd59a, C030015D19Rik, A930017M01Rik, BB211804, Unc13c, Trpc6,
Tpm2, Zswim6, S100a10, Tac2, Cfap126, Zfp811, 4833412E19Rik, B230117O15Rik, Tnni1, Phgdh, Syt9, Zfp758, Zfp960, Stk33, Dnah7b, Neil1, Cnih3, Cidea, Stum, Ftx, C79242, 2900011L18Rik, Pisd-ps1, 9330179D12Rik, Gm6556,
Sertm1, Gpr26, A230001M10Rik, Gpat2, Bag2, Pbk, Prr35, Creg2, D19Ertd132e, Prkd1, Rlbp1, Rab42, Caskin1, LOC102640985, Fbln7, B930095G15Rik, Tox, Ttll1, Gm4432, Myh7b, D130051D11Rik, B230311B06Rik, Esyt3, Acvr1c, Ptgds,
Camkk2, Cpne6, Serpinb1b, A630072M18Rik, 9530056K15Rik, 9930031P18Rik, LOC100505026, Hba-a1, 2900072G11Rik, Gpsm1, Tcte2, Sntg2, H2bc21, Acvrl1, Zfpm1, Kcnj12, Htr4, Trp53i11, 8430436C05RIK, Htr1d, 2900001G08Rik, Neurod1, Cadm1, Lgi3, Cd163,
Slc24a4, 6530409C15Rik, Cdhr4, Emx2, Npas4, Pdk4, Ttr, Zic2, 9530086O07Rik, Scn4b, Igfbp6, 5830408B19Rik, Gadd45g, AW495222, Zic1, Drc12, D2Ertd640e, Dgkg, Syt2, S100a6, GM17456, Rasgef1c, Ptprv, Lbhd2, 5930427L02Rik,
Jpt2, Tox3, Spsb3, Slc17a6, Gpx6, Gm16233, 5730433K22Rik, Apol8, Fam163b, Arl15, Casq2, Dubr, Gm13238, Cgref1, Fstl5, Eci1, Kcna4, Slc1a6, Fabp7, Calb2, Zfp994, 9530057J20Rik, Cacnb3, C030011L09Rik, Rasl10a,
Adsl, B430007K19RIK, Rspo1, S100a5, 9630005C17Rik, Baz1a, Arhgdib, Cebpa, Otof, Ntng1, A430033K04Rik, Sema4a, AU017263, Hapstr2, AU023762, A130004G07RIK, Rsph3b, Dpysl3, Nupr1, Id4, Rimbp2, Zfp945, Prg4, Riok2, C130009A20Rik,
Myo16, Clspn, Homer2, Plvap, Cdhr1, Mlc1, Slc22a4, Ccn3, D13Ertd666e, Rarres2, Cap1, Rps6ka5, C230076A16Rik, Ltk, Fam117a, 4732423E21Rik, Ankrd35, 4930578M01Rik, AY512938, Hmgb2, Nuf2, C030009J22Rik, Plekhh1, Phex, Zfp942,
Wnk4, Ago4, 5830469G19Rik, Exph5, Tnnt2, Itih3, Grik1, C130098B18Rik, Kcnh3, Rbp4, Rgs4, A430108E01RIK, Slc29a1, Tmem212, Cep128, Col6a2, Zfp52, Cygb, Bhlhe22, Rec8, Gprin2, Insyn2b, Bank1, Fxyd6, Nrep,
AI956758, Abhd11os, AU021025, BC030499, Lamb3, Vip, Amz1, Pipox, Ring1, Gm10501, GM19773, Zfp783, Zfhx2os, Vit, Cntn5, Minar2, A730073F16RIK, Tasor, Dpp10, Ltbp3, Vps52, Gask1b, 5930405F01Rik, Irak2, Litchi,
Hey2, 9330109K16Rik, Lrrc36, Snhg3, Rnf207, Thsd7a, Zfp934, Ddit4l, Neat1, A930035E12RIK, D430041D05Rik, Abi3bp, Rrm2, Krt12, Mir1931, 9530036O11Rik, Rnps1, Plk5, Zfp462, D9Ertd306e

Study: GSE40377
